Mkl1 Marrow Derived Macropahges GSE155298 1
Mus musculus, Enrichr library RNAseq Automatic GEO Signatures Mouse

Study: GSE155298
Set type: genes differentially expressed between conditions of a GEO RNA-seq study

Up-regulated or higher (250):
4833420G17Rik, 4930447C04Rik, 4931429L15Rik, 9330151L19Rik, Abca3, Abca6, Abtb1, AC139131.1, AC149090.1, Acox3, Acsf2, Acsl3, Adi1, Agap1, Ang, Ank2, Anks6, Ap1b1, Aph1c, Apobec1, Appl2, Arhgap19, Arhgap24, Arhgap25, Arhgap39,
Arhgap6, Arid1b, Atp13a2, Atp1a3, B4galnt1, Bbs10, Bcar3, Bhlhe41, Calcoco1, Camk1, Cbr1b, Cbr3, Cbx6, Cbx8, Ccdc152, Ccdc163, Ccsap, Cd33, Cdkn1b, Cerk, Chad, Chst12, Cic, Clstn1, Cnrip1,
Colec12, Cpeb3, Crebrf, Ctdsp2, Cul9, Cxcr4, Dab2, Dalrd3, Dennd3, Dennd4c, Dusp18, Ednrb, Eif4ebp2, Elf2, Epdr1, Eps8, Ezh1, Fads1, Fam110b, Fam217b, Fblim1, Fbxl20, Fbxo10, Fbxo21, Fbxw7,
Fcho2, Fchsd1, Fhip1b, Fhod3, Flcn, Foxred2, Fxyd1, G430095P16Rik, Gigyf1, Glo1, Glo1-ps, Gm10642, Gm12258, Gm17147, Gm18711, Gm19680, Gm1972, GM42688, Gm4482, Gna12, Gnpda1, Gpr146, Grik4, Grin2b, Gyg1,
Habp4, Hacd4, Herpud2, Hlx, Hoxa1, Hoxa4, Hscb, Igflr1, Il17ra, Il17rb, Iqsec1, Itgb5, Jmy, Jph1, Jrk, Kat6b, Kdm7a, Kdsr, Kif21a, Kif21b, Kif3a, Kifc2, Lama3, Lfng, Lpxn,
Lrp12, Lrp5, Lrp6, Lyplal1, Maml2, Map3k1, Map3k14, Map3k4, Mfsd12, Mid1ip1, Mknk2, Mmachc, Mnt, Mr1, Mrgpre, Mroh1, Mrtfb, Psap, Narf, Ncbp2as2, Ncoa3, Neil2, Nek6, Nherf1, Nhsl3,
Nipal3, Nt5dc2, Nxpe5, Osbp2, Pacs1, Pank1, Pdzk1ip1, Pink1, Pnpla7, Prickle2, Pkd1, Prm1, Prss41, Prxl2a, Ptch1, Ptpn18, Rab36, Rab3il1, Rab4a, Rap1gap, Raph1, Rasa3, Rell1, Rere, Retreg2,
Rgs2, Ripor1, Rnf150, Rnps1-ps, Ropn1l, RP23-145I16.3, Rpain, Rpl3-ps1, Rps2-ps6, Rreb1, Rsrp1, Rubcnl, Runx3, Rxrb, Ryk, Sesn3, Setd7, Sfi1, Sgsh, Sh2d3c, Sh3gl1, Slc17a5, Slc36a1, Slc37a2, Slc45a4,
Slc7a4, Slc9a9, Smarca2, Smpd2, Sned1, Snx24, Snx32, Snx8, Spef2, St6gal1, St8sia4, Stk24, Stxbp5, TAZ, Tbc1d14, Tbc1d16, Tbc1d17, Tbc1d2, Tbc1d22a, Tbc1d4, Tctn3, Tektip1, Them6, Timm10b, Tm7sf3,
Tmem86a, Tmem87b, Tnfrsf23, Tnrc6c, Tpcn1, Tpra1, Treml1, Ttyh2, Ttyh3, Tulp1, Ubald2, Vegfb, Vps39, Wdr7, Wdr81, Wdr97, Wipf1, Ypel4, Zbtb38, Zfp141, Zfp36l2, Zfp398, Zfp618, Zfp740, Zmiz1

Down-regulated or lower (250):
A930011G23Rik, Abca13, Abracl, Acod1, Acot7, Acot9, Acp2, Actb, Actb-ps1, Actg1, Adam17, Adap1, Agpat4, Arg2, Arl5c, Art2a, Asf1b, Atg4a, Atp5mk, Bard1, Bdh2, Birc3, Blmh, Bop1, Bora,
Btnl10, C3, Calcrl, Ccdc71l, Ccl3, Cct3, Cd207, Cd300e, Cd44, Cd80, Cdc25a, Cdc42bpg, Cdkn1a, Cenpn, Cenpq, Cep76, Cfl1, Cflar, Clec5a, Clic4, Cop1, Coro1a, Creb3, Cstf2, Ctu1,
Cxcl16, Cxcl2, Cyria, Daam1, Ddias, Dnajb6-ps, Dok2, Dsn1, Dtymk, Dusp16, Edn1, Efcab11, Ehd1, Ercc6l, Esco2, Exosc2, Fam177a, Fas, Fignl1, Filip1l, Fktn, Fnbp1l, Fndc7, Fndc9, Gdpd1,
Gfm1, Glipr1, Gm12230, Gm12715, Gm16199, Gm18953, Gm19026, Gm27029, Gm4750, Gm6206, Gm9574, Gpr141, Gpr84, Gpr85, Gsap, Gtf3c5, Gtpbp1, Has1, Haus3, Hcar2, Hcls1, Hook3, Hspa1a, Hspa1l, Icam1,
Idh3a, Ier3, Ift27, Ift57, Ikzf1, Iqgap3, Irak2, Itga5, Jmjd6, Jpt2, Junb, Kbtbd8, Kctd5, Klhdc4, Kntc1, Krcc1, Lacc1, Lad1, Lcp2, Lima1, Lpcat2, M6pr, Mapk11, Mapre1, Marcksl1,
Mcm5, Mecr, Mefv, Mgat4a, Mnmip1, Mocs1, Mphosph6, Mrpl20, Mrpl46, Mrtfa, Mtfr2, Mus81, Mybl1, Myef2, Myl12a, Nadk, Nap1l2, Nck1, Ndufc1, Nfkbia, Nifk, Nlrc4, Nox1, Nr1h3, Nudcd2,
Nxt2, Opa3, Otud6b, Pa2g4, Pbk, Pclaf, Pde4b, Pfn1, Pilra, Pilrb1, Pilrb2, Pin1, Plaur, Pmaip1, Pmpca, Rpa2, Polr2c, Ppa1, Ppm1n, Prelid3b, Prpf31, Psmc1, Psmc3ip, Psmd12, Ptgs2,
Ptpn6, Rad51ap1, Rangap1, Rapgef2, Rasgef1b, Rel, Relb, Rhbdf2, Rassf4, Riox2, Ripk2, Zfp36, Rnps1, Rps6ka3, Rrm1, Rwdd1, Sephs2, Serpinb12, Shcbp1, Skil, Slc16a10, Slc25a10, Slc25a25, Slc4a7, Slco3a1,
Smc2, Snrpd1, Snx10, Socs3, Sod2, Spaca6, Spata13, Spc25, Spi1, Srf, St18, Syk, Tank, Tcp1, Timm17a, Tlr1, Tlr2, Tmem123, Tmem128, Tnf, Tnfaip3, Tnfrsf8, Tnip3, Tomm40, Lcp1,
Tpm4, Traf3, Trem3, Trim13, Tuba1b, Tuba1c, Tubb2a, Tubb4b, Txlnb, Tyms, Ube2e2, Ube2f, Ube2s, Ubtd2, Vasp, Vcl, Vegfc, Wdr1, Wtap, Zc3h12a, Zc3h12c, Zcrb1, Zfp719, Zfp947, Zwilch
